Organism: Homo sapiens
Source: Harmonizome dataset NIBR DRUG-seq U2OS MoA Box Gene Expression Profiles
Set type: drug perturbation
Association: gene-drug perturbation associations by differential expression of gene following drug perturbation
Measurement: gene expression by RNA-seq

Increased expression (2):
- SNRPD2 (small nuclear ribonucleoprotein D2 polypeptide)
- RPL35 (ribosomal protein L35)

Set: AE-52-NW93_0.01uM
Dose=0.01uM, Lly-507, SMYD2 / KMT3C;SMYD2 gene inhibitor targeting SMYD2 (Novartis, 91623361)
Link: https://pubchem.ncbi.nlm.nih.gov/compound/91623361
